Gene list: AB-17-ZZ77_10uM
Species: Homo sapiens
Database: Harmonizome dataset NIBR DRUG-seq U2OS MoA Box Gene Expression Profiles
Description: Dose=10uM, Estradiol Valerate (Novartis, 13791)
Link: https://pubchem.ncbi.nlm.nih.gov/compound/13791
Set type: drug perturbation
Association: gene-drug perturbation associations by differential expression of gene following drug perturbation
Measurement: gene expression by RNA-seq

Increased expression (18):
- S100A11 (S100 calcium binding protein A11)
- FAU (FAU ubiquitin like and ribosomal protein S30 fusion)
- PSMB3 (proteasome 20S subunit beta 3)
- NDUFB11 (NADH:ubiquinone oxidoreductase subunit B11)
- EIF3K (eukaryotic translation initiation factor 3 subunit K)
- MZT2A (mitotic spindle organizing protein 2A)
- NDUFB4 (NADH:ubiquinone oxidoreductase subunit B4)
- YWHAB (tyrosine 3-monooxygenase/tryptophan 5-monooxygenase activation protein beta)
- RNF181 (ring finger protein 181)
- MT2A (metallothionein 2A)
- APRT (adenine phosphoribosyltransferase)
- PSMA7 (proteasome 20S subunit alpha 7)
- TMSB10 (thymosin beta 10)
- GSTO1 (glutathione S-transferase omega 1)
- RPL15 (ribosomal protein L15)
- CDC20 (cell division cycle 20)
- RPS13 (ribosomal protein S13)
- MT1E (metallothionein 1E)

Decreased expression (6):
GRN, HNRNPA2B1, PPP2R1A, VPS72, EEF2, CLU
